# CPC006 CORL23 6H-parthenolide-20.0

Organism: Homo sapiens
Source: Enrichr library LINCS L1000 Chem Pert
Set type: genes differentially expressed after treatment with a drug or compound
Resource: https://clue.io/

Up-regulated or higher (121):
EPB41L2, PAGR1, HSPH1, HSF1, ZNHIT3, CYP1A1, UBE2C, GABRG2, ANGPTL2, RAD50, GPR107, ZRSR2, ARHGAP35, CHD8, HSF4, ZSCAN12, C11orf71, UTP14A, ZNF586, BCL7A, NFIB, ACTL8, SQOR, TMEM97, IDH2,
IGSF9B, ETHE1, LAP3, NOP16, ZP2, UBQLN2, AGRN, PHGDH, TCP10L3, COL10A1, ITGB5, DNAAF2, TAF1A, CACNA1D, PTPRF, SMYD3, BID, ABCD3, JPT2, NCK2, APOE, ITIH4, GABRB3, ZSCAN16, ZNHIT2,
ZNF93, HNF4G, CCDC59, BCLAF1, PXN, CD44, CCR9, ZNF79, ACO2, CIAO3, P4HTM, CAPN10, FNBP1, ERBB3, DLGAP1, IGFBP1, CD33, PLCB3, KLHL21, ARL6IP1, FOXC2, ZYX, ZPBP, CYLD, ZNF783,
B3GALT1, CDKN2A, CCL25, FAM168B, ZNF787, LMF2, AASS, ARHGAP33, COPZ2, GALNS, BRMS1, BIN2, FBXL12, REG1CP, CCKBR, EN1, GLP2R, ANKFY1, PRCP, C5, PTK2B, POLR1HASP, CSGALNACT2, CSNK1G1, UTP25,
GYS1, BSPRY, ZNHIT1, ZNF839, HEMK1, BUB1, APPBP2, H2AC13, MELK, CALM1, AP2S1, BFSP2, ZW10, HLA-C, CDS2, ZNF84, RASGRF1, HYMAI, ZNHIT6, DPM2, ANKRD36BP2

Down-regulated or lower (89):
ACTL7A, AK2, ALPG, ANXA2P2, AP1S1, APMAP, ARHGEF2, ASAH1, ASB4, ASPN, ATP2B1, ATP5PF, ATP6V1C1, ATXN10, BCL10, BCR, BGN, BMP8A, CAPG, CDC14B, CDK16, CGREF1, CHST3, CLCNKB, CLN5,
COPS8, COPZ1, CROCCP3, DBH, DDX31, DEFB1, DENR, DPM3, DUSP6, DUT, EHD2, EID1, ENDOU, ENPP1, EPS15, EPS8L2, ERC2-IT1, FGF14, HEG1, HLA-DRA, HUNK, HUS1, IFRD1, IGF2R, IGFALS,
IGHM, IL16, INF2, INO80B, IPO7, ITGB1BP2, KATNA1, KDR, KIAA0894, KIF22, KRT31, LCN2, LEPR, LHX1, MTCL1, MVB12B, MYDGF, NEMP1, NTRK2, OGDH, OXA1L, PARD3, PDE4DIP, PHC1, PPP2R5D,
PTMA, REX1BD, RPS2, SEC63, SIGLEC8, SKP1, SPICE1, TAPBPL, TDRD3, TMEM230, WSB1, WWOX, XK, ZNF132
